# THNSL1

Organism: Homo sapiens
Source: CM4AI KOLF21J CRISPRi Gene Perturbation Atlas, Harmonizome

Up-regulated genes (179):
ABCA10 ABRACL ACER1 ACSF2 ACSM3 ACTL8 AGXT2 ALDH3B2 ANKRD62 ANXA8 APOC2 AQP6 ARHGDIB ASB5 ATP13A5 AUNIP AVPR1A BAIAP3 BEST3 BFSP2 BTNL2 C1orf105 CABCOCO1 CCDC60 CD22
CD28 CD300A CDC20 CDKN2A CFAP54 CHRNB4 CIMAP1B CIMAP1D CISH CLEC5A CLXN CNTNAP4 CRHBP CRIP2 CRNKL1 CSAG1 DHH DNAH7 DOLK DRD2 DSG3 EDAR EGR3 EIF4ENIF1 ERGIC3
ERICH6 EVPLL F11 F7 FAM167A FAM209B FCER2 FDXR FGF10 FKBP8 FNDC11 GABRA4 GALNT1 GATA1 GBP4 GFRAL GLYATL2 GOLGA8T GOT2 GPM6A GPR3 GPX5 GRIA2 GRXCR1 GTSF1
HES2 HPGDS HTR4 IL12RB2 IL2RB IPPK IZUMO1 JUNB KAZALD1 KCNA2 KCNK15 KLHL14 KRABD1 KRT15 LAIR1 LGI1 LHFPL7 LILRB3 LMX1B LOC107986837 LOC124900192 LRRC3C LTK LY6G6D MAGEC3
MCTP1 MEIS1 MNMIP1 MTERF3 MYO7B NAMPT NECAB1 NFE2L3 NGB NOTCH2NLB NTSR2 NUCB2 OLFM4 OLFML1 OR2AG2 OR52H1 PAX2 PCDHGA3 PCDHGA4 PCDHGB4 PDCD1LG2 PDE1B PENK PGAP6 PHF24
PHKG1 PIH1D2 PLA2G5 POSTN PPP1R12B PRR29 PSG8 PSMC6 PTGDS RAD9B RASD2 REG1A RFPL3 RIDA RIIAD1 RNF20 RPA3 SDSL SEC14L3 SEL1L2 SERPINC1 SFTPB SLC17A8 SLC26A8 SLC36A3
SLC39A9 SLC6A17 SMIM31 SMIM9 SP5 SPATA25 SPATA32 SPMIP3 SPON2 SSTR5 TAS2R46 TBC1D10C TEX19 THBD TIPE2 TMEM128 TMEM217 TMEM275 TNFRSF19 TNIP3 TTLL8 UPK3A VXN WFDC13 WNK3
ZNF436 ZNF575 ZNF687 ZNF831
